Gene list: AA-97-XP63_1uM
Species: Homo sapiens
Database: Harmonizome dataset NIBR DRUG-seq U2OS MoA Box Gene Expression Profiles
Description: Dose=1uM, Sertraline, 5-HT Reuptake Inhibitors targeting SLC6A3, SLC6A4 (Novartis, 68617)
Link: https://pubchem.ncbi.nlm.nih.gov/compound/68617
Set type: drug perturbation
Association: gene-drug perturbation associations by differential expression of gene following drug perturbation
Measurement: gene expression by RNA-seq

Increased expression (1):
TNNT1
